Gene list: Down-regulated Genes In Cerebellum Of Dox Treated FRDAkd Mice After 4 Wk Rescue GSE98790
Species: Homo sapiens
Database: Enrichr library HDSigDB Human 2021
Study: GSE98790
Set type: gene signatures collected for Huntington's disease research
Resource: https://www.hdinhd.org/

Genes (18):
- CD70 (CD70 molecule)
- CRELD2 (CRELD disulfide isomerase 2)
- CRYAB (crystallin alpha B)
- DOK3 (docking protein 3)
- DPY30 (dpy-30 histone methyltransferase complex regulatory subunit)
- FAM234A (family with sequence similarity 234 member A)
- FXN (frataxin)
- GPR17 (G protein-coupled receptor 17)
- HSPA1A (heat shock protein family A (Hsp70) member 1A)
- HSPA1B (heat shock protein family A (Hsp70) member 1B)
- HSPB1 (heat shock protein family B (small) member 1)
- LAPTM5 (lysosomal protein transmembrane 5)
- MOBP (myelin associated oligodendrocyte basic protein)
- PDIA4 (protein disulfide isomerase family A member 4)
- PDLIM2 (PDZ and LIM domain 2)
- PRXL2A (peroxiredoxin like 2A)
- RAB31 (RAB31, member RAS oncogene family)
- TMEM100 (transmembrane protein 100)
